Organism: Homo sapiens
Source: Harmonizome dataset LINCS L1000 CMAP Signatures of Differentially Expressed Genes for Small Molecules
Set type: small molecule perturbation
Association: gene-small molecule associations by differential expression of gene following small molecule perturbation
Measurement: gene expression by L1000 assay

Increased expression (23):
1060P11.3 ADM ASS1 CCR1 CD163 CFB CHI3L1 EPHX1 GCLM GLIPR1 HMOX1 HSPA6 IL10RA ME1 MT1E MT1G MT1H NQO1 PIR PTPRO SLC7A11 TXNRD1 UCP2

Decreased expression (12):
ACP6, HPGD, IGFBP3, LAMB1, SIK1, SKAP2, SPINK1, SRPX, TIMP3, TSPAN4, VCAN, XIST

Gene list: BRD-K39965020_-666_A375_6.0_h_10.0_um
